# CRCGN017_MCF10A.TP53.M_24H:G07

Organism: Homo sapiens
Source: Harmonizome dataset Carcinogenome Chemical Perturbation Carcinogenicity Signatures
Set type: small molecule perturbation
Association: gene-small molecule perturbation associations by differential expression of gene following small molecule perturbation
Measurement: gene expression by L1000 assay

1-phenyl-2-thiourea 102.48 um perturbation at 24 h in MCF10A.TP53.M (Carcinogenome)

Increased expression (26):
CCDC92, SUV39H1, KDM5D, CNRIP1, FGFR4, EIF1AY, DDX3Y, HBA1, USP9Y, FMO3, UTY, SATB1, WDR18, BAHD1, BRMS1L, HPR, SLC25A38, TLE5, NUDT18, KAT6B, SPDEF, MAP1S, SF3A2, PDLIM1, HBB,
SNCA

Decreased expression (29):
LDHD MAPK13 ITGAE CCDC86 TRAPPC3 BASP1 TUBA4A LOC124905557 NAMPT SMC1A AGO1 PUDP KDM5C MRPS15 ACADM DUS4L PSMC2 IFRD1 NCBP3 NGRN COG5 RAB5IF HMGCR AP1B1 BCAP29
TCHH PNPLA4 CBLL1 RASA4B
